seneciphylline-4822
Homo sapiens, Harmonizome dataset CMAP Signatures of Differentially Expressed Genes for Small Molecules

Set type: small molecule perturbation
Association: gene-small molecule associations by differential expression of gene following small molecule perturbation
Measurement: gene expression by microarray

Increased expression (97):
- AGO4 (argonaute RISC component 4)
- AKR1B1 (aldo-keto reductase family 1 member B)
- ANK1 (ankyrin 1)
- BTF3P11 (basic transcription factor 3 pseudogene 11)
- BUB1 (BUB1 mitotic checkpoint serine/threonine kinase)
- C22orf46P (chromosome 22 open reading frame 46, pseudogene)
- CACNA1H (calcium voltage-gated channel subunit alpha1 H)
- CALD1 (caldesmon 1)
- CARTPT (CART prepropeptide)
- CBX8 (chromobox 8)
- CD244 (CD244 molecule)
- CD68 (CD68 molecule)
- CEACAM3 (CEA cell adhesion molecule 3)
- CEACAM5 (CEA cell adhesion molecule 5)
- CES3 (carboxylesterase 3)
- CFTR (CF transmembrane conductance regulator)
- CHI3L1 (chitinase 3 like 1)
- CHRNB2 (cholinergic receptor nicotinic beta 2 subunit)
- CMA1 (chymase 1)
- CNOT2 (CCR4-NOT transcription complex subunit 2)
- CNOT9 (CCR4-NOT transcription complex subunit 9)
- COMMD4 (COMM domain containing 4)
- CTNNA1 (catenin alpha 1)
- CYP27A1 (cytochrome P450 family 27 subfamily A member 1)
- CYP3A4 (cytochrome P450 family 3 subfamily A member 4)
- EN2 (engrailed homeobox 2)
- FGF1 (fibroblast growth factor 1)
- FRMD4B (FERM domain containing 4B)
- FSCN3 (fascin actin-bundling protein 3)
- FXYD5 (FXYD domain containing ion transport regulator 5)
- FZD9 (frizzled class receptor 9)
- GAMT (guanidinoacetate N-methyltransferase)
- GJB3 (gap junction protein beta 3)
- GNG13 (G protein subunit gamma 13)
- GOLGA2P5 (GOLGA2 pseudogene 5)
- GPR161 (G protein-coupled receptor 161)
- GRIN2C (glutamate ionotropic receptor NMDA type subunit 2C)
- GSTA3 (glutathione S-transferase alpha 3)
- GSTP1 (glutathione S-transferase pi 1)
- H1-4 (H1.4 linker histone, cluster member)
- HGFAC (HGF activator)
- HOXA4 (homeobox A4)
- HOXA7 (homeobox A7)
- HOXC8 (homeobox C8)
- IBSP (integrin binding sialoprotein)
- IFI6 (interferon alpha inducible protein 6)
- IFIT1 (interferon induced protein with tetratricopeptide repeats 1)
- IGFBP5 (insulin like growth factor binding protein 5)
- IGHM (immunoglobulin heavy constant mu)
- IGLJ3 (immunoglobulin lambda joining 3)
- IKZF1 (IKAROS family zinc finger 1)
- JMJD6 (jumonji domain containing 6, arginine demethylase and lysine hydroxylase)
- JPH3 (junctophilin 3)
- KPNA5 (karyopherin subunit alpha 5)
- KSR1 (kinase suppressor of ras 1)
- LAMA4 (laminin subunit alpha 4)
- LCT (lactase)
- LIF (LIF interleukin 6 family cytokine)
- LILRB3 (leukocyte immunoglobulin like receptor B3)
- LOC100286895 (cell division cycle 27 homolog pseudogene)
- MAF (MAF bZIP transcription factor)
- MAPK7 (mitogen-activated protein kinase 7)
- MAPK8IP2 (mitogen-activated protein kinase 8 interacting protein 2)
- MED25 (mediator complex subunit 25)
- MEF2D (myocyte enhancer factor 2D)
- MTRF1L (mitochondrial translation release factor 1 like)
- MYEF2 (myelin expression factor 2)
- MYL11 (myosin light chain 11)
- MYL4 (myosin light chain 4)
- N4BP2L2-IT2 (N4BPL2 intronic transcript 2)
- OASL (2'-5'-oligoadenylate synthetase like)
- OR2B6 (olfactory receptor family 2 subfamily B member 6)
- OVOL2 (ovo like zinc finger 2)
- PCDHGA10 (protocadherin gamma subfamily A, 10)
- PDGFRA (platelet derived growth factor receptor alpha)
- PILRA (paired immunoglobin like type 2 receptor alpha)
- POU2F3 (POU class 2 homeobox 3)
- PRB3 (proline rich protein BstNI subfamily 3)
- PTGER3 (prostaglandin E receptor 3)
- PTPRB (protein tyrosine phosphatase receptor type B)
- PURG (purine rich element binding protein G)
- RGS1 (regulator of G protein signaling 1)
- RORC (RAR related orphan receptor C)
- RTEL1 (regulator of telomere elongation helicase 1)
- RUNX1 (RUNX family transcription factor 1)
- SLC25A30 (solute carrier family 25 member 30)
- SLC6A13 (solute carrier family 6 member 13)
- SLC7A8 (solute carrier family 7 member 8)
- SPTBN2 (spectrin beta, non-erythrocytic 2)
- SRC (SRC proto-oncogene, non-receptor tyrosine kinase)
- SRD5A2 (steroid 5 alpha-reductase 2)
- SSX3 (SSX family member 3)
- TIMP3 (TIMP metallopeptidase inhibitor 3)
- TPMT (thiopurine S-methyltransferase)
- WDR76 (WD repeat domain 76)
- WNT1 (Wnt family member 1)
- WT1-AS (WT1 antisense RNA)

Decreased expression (100):
SEMA4A, ASB7, RNF146, ECHDC1, TRMT13, PCNX4, TRMT2A, FZD6, ZNF654, USP6NL, TGDS, NAA50, VCPKMT, SLC20A2, RNF38, RNF11, RAD51AP1, APPL2, PRMT3, CLDN15, ZNF816, YIPF5, DNA2, ZNF586, AGPAT5,
SMU1, DNAJC24, MED4, SYTL2, TTC17, CRADD, NECAP1, TRAPPC13, CEP70, FAIM, DTWD1, CMAS, DNAJA2, DHX57, LMCD1, CLDND1, HIRA, ARHGAP12, DENND4C, SENP2, CRYZL1, LOC257152, C1GALT1C1, NNT, OSGEPL1,
GATC, PGGT1B, SNIP1, CHUK, CBLL1, EMC2, ZNF430, MYBL1, MORC3, AP1AR, PANX1, CTNNBIP1, PRSS16, APPL1, COPS5, TRMU, CDC73, ZSCAN16, ZSCAN26, HEATR3, COCH, PTPN13, SKA1, CLUHP3, STXBP3,
IMPACT, TRIM5, CRABP1, ATP8B2, NR1D2, BPNT2, PCMTD2, BRIP1, CDC50A, MATCAP2, KCTD9, KIF14, ATAD5, PIM2, NLK, MTCL1, ETAA1, LRCH1, HCFC2, YRDC, FBXO5, MOCS2, LRIG1, TRAPPC2, DCAF17
